Organism: Homo sapiens
Source: Harmonizome dataset DeepCoverMOA Drug Mechanisms of Action
Set type: drug perturbation
Association: gene-small molecule associations by differential expression of gene following small molecule perturbation
Measurement: protein expression by mass spectrometry

High expression (100):
- TAF1L (TATA-box binding protein associated factor 1 like)
- LRRC49 (leucine rich repeat containing 49)
- HELQ (helicase, POLQ like)
- HMCES (5-hydroxymethylcytosine binding, ES cell specific)
- PAIP2 (poly(A) binding protein interacting protein 2)
- ARHGEF39 (Rho guanine nucleotide exchange factor 39)
- RWDD1 (RWD domain containing 1)
- GJC1 (gap junction protein gamma 1)
- CGNL1 (cingulin like 1)
- CACNA1E (calcium voltage-gated channel subunit alpha1 E)
- PTMA (prothymosin alpha)
- AURKAIP1 (aurora kinase A interacting protein 1)
- ZNF428 (zinc finger protein 428)
- ENSA (endosulfine alpha)
- RCN2 (reticulocalbin 2)
- JPT1 (Jupiter microtubule associated homolog 1)
- SLC26A11 (solute carrier family 26 member 11)
- PRKAA2 (protein kinase AMP-activated catalytic subunit alpha 2)
- CLNS1A (chloride nucleotide-sensitive channel 1A)
- KIAA1586 (KIAA1586)
- ZUP1 (zinc finger containing ubiquitin peptidase 1)
- MARCHF7 (membrane associated ring-CH-type finger 7)
- F2RL1 (F2R like trypsin receptor 1)
- PTMS (parathymosin)
- ZNF124 (zinc finger protein 124)
- SPRTN (SprT-like N-terminal domain)
- MYO15A (myosin XVA)
- KLHL15 (kelch like family member 15)
- KANK3 (KN motif and ankyrin repeat domains 3)
- ALOXE3 (arachidonate epidermal lipoxygenase 3)
- MPC2 (mitochondrial pyruvate carrier 2)
- ANP32A (acidic nuclear phosphoprotein 32 family member A)
- PPP1R2 (protein phosphatase 1 regulatory inhibitor subunit 2)
- TAF4B (TATA-box binding protein associated factor 4b)
- TMEM237 (transmembrane protein 237)
- BIRC5 (baculoviral IAP repeat containing 5)
- GTF2A1 (general transcription factor IIA subunit 1)
- CWC15 (CWC15 spliceosome associated protein)
- DEPDC7 (DEP domain containing 7)
- ENTREP3 (endosomal transmembrane epsin interactor 3)
- SPIDR (scaffold protein involved in DNA repair)
- TNNC2 (troponin C2, fast skeletal type)
- HNRNPU (heterogeneous nuclear ribonucleoprotein U)
- CDCA3 (cell division cycle associated 3)
- POMP (proteasome maturation protein)
- FRK (fyn related Src family tyrosine kinase)
- BAHD1 (bromo adjacent homology domain containing 1)
- COX5A (cytochrome c oxidase subunit 5A)
- PRELID3B (PRELI domain containing 3B)
- DES (desmin)
- RAD51AP1 (RAD51 associated protein 1)
- ATMIN (ATM interactor)
- CARD10 (caspase recruitment domain family member 10)
- ZNF655 (zinc finger protein 655)
- ZNF600 (zinc finger protein 600)
- PCBP4 (poly(rC) binding protein 4)
- GALNT13 (polypeptide N-acetylgalactosaminyltransferase 13)
- NFE2L1 (NFE2 like bZIP transcription factor 1)
- SNX10 (sorting nexin 10)
- ZNF616 (zinc finger protein 616)
- CALM2 (calmodulin 2)
- CALU (calumenin)
- SPHK2 (sphingosine kinase 2)
- TIMM9 (translocase of inner mitochondrial membrane 9)
- NES (nestin)
- ATP9B (ATPase phospholipid transporting 9B)
- TBC1D12 (TBC1 domain family member 12)
- ARHGAP11A (Rho GTPase activating protein 11A)
- ZNF92 (zinc finger protein 92)
- TPM4 (tropomyosin 4)
- TMEM39A (transmembrane protein 39A)
- TROAP (trophinin associated protein)
- RNF8 (ring finger protein 8)
- ENOX2 (ecto-NOX disulfide-thiol exchanger 2)
- MEST (mesoderm specific transcript)
- CENATAC (centrosomal AT-AC splicing factor)
- DNAAF2 (dynein axonemal assembly factor 2)
- DDN (dendrin)
- NASP (nuclear autoantigenic sperm protein)
- FZD3 (frizzled class receptor 3)
- ADCK1 (aarF domain containing kinase 1)
- ZNF451 (zinc finger protein 451)
- SAMD4A (sterile alpha motif domain containing 4A)
- PSRC1 (proline and serine rich coiled-coil 1)
- KIAA1143 (KIAA1143)
- ST3GAL4 (ST3 beta-galactoside alpha-2,3-sialyltransferase 4)
- LRRCC1 (leucine rich repeat and coiled-coil centrosomal protein 1)
- TRIM37 (tripartite motif containing 37)
- RNASEH2C (ribonuclease H2 subunit C)
- TPM2 (tropomyosin 2)
- TIMM8B (translocase of inner mitochondrial membrane 8 homolog B)
- AUNIP (aurora kinase A and ninein interacting protein)
- RPL15 (ribosomal protein L15)
- DCLRE1B (DNA cross-link repair 1B)
- PEG10 (paternally expressed 10)
- INO80D (INO80 complex subunit D)
- PACRGL (parkin coregulated like)
- MBP (myelin basic protein)
- ARL2BP (ARF like GTPase 2 binding protein)
- AP1S2 (adaptor related protein complex 1 subunit sigma 2)

Low expression (99):
CINP CYBRD1 POLH ZNF276 NT5C SAXO6 NIPSNAP3A B9D1 HSPB1 KCTD18 FN1 CCDC158 C4orf33 KLHDC8B ARID5B PGPEP1 SPOP SON LTBP1 CSNK2B SLC4A3 WDR73 TUBAL3 ESD CFD
CST3 NEIL1 GPX1 POLR2L RIOX1 JRKL BKGD CCDC82 TACSTD2 IAH1 NMNAT3 DCAF7 PPIH IRF9 KLHL17 CDK18 GAMT TIMP1 CIB1 FKBP1A SLC16A6 SUMF2 MYL9 PPP1R14C TMEM64
GEMIN8 LAMTOR3 AK4 NDUFA2 EMP3 NDUFAF3 MYADM PARK7 YPEL5 PLIN3 ZNF12 TOLLIP BCKDHB FAM89A PIK3CD CHRD FBXO17 MAT2B PPTC7 VHL MRPL49 FSIP2 TOMM40L DDT ZNF823
ITPA NIT1 BPHL TRMT112 HEBP1 ZXDC GPRASP2 OSTF1 RBFOX2 IFT27 TTC9C FAHD2A LSM2 PM20D2 TRNAU1AP UNC119B UBE2L6 DMTF1 UQCRC1 PNPO HLA-F EIF3I SUMO3 RPS21

Gene list: IC-87114
Link: https://pubchem.ncbi.nlm.nih.gov/compound/9908783
